Gene set: CRCGN017_MCF10A.WT.HP_24H:P11
Species: Homo sapiens
Database: Harmonizome dataset Carcinogenome Chemical Perturbation Carcinogenicity Signatures
Description: o-anisidine.hcl 33.49 um perturbation at 24 h in MCF10A.WT.HP (Carcinogenome)
Set type: small molecule perturbation
Association: gene-small molecule perturbation associations by differential expression of gene following small molecule perturbation
Measurement: gene expression by L1000 assay

Increased expression (297):
FKBP14, IGFBP3, CIAO3, TXNL4B, COL11A1, LYN, RNF44, CCNF, HELZ, LY6E, CNRIP1, SPIB, SESN1, REL, SMG1, CETP, LGSN, CCDC85B, MGMT, ZIM3, GRHPR, KRIT1, TMEM131, OPA3, SFXN3,
PAF1, MSLN, HBB, PIK3C3, TFEC, ZBTB48, NRBF2, TRIM22, ZCCHC10, TRIM38, KMO, FOSL2, PROSER1, HCK, CLCN5, GPR22, DIAPH2, ZNF112, BTG1, ABHD18, ZNF124, RGS18, BAZ2B, PHKG2, EPYC,
SLC16A7, TBC1D19, GUCY1A2, FOXI1, COL4A4, ULK1, VEZT, TLR3, SLC25A5, PRCC, ZNF587B, BFAR, FPGT, MMP11, PPIP5K2, DRAM1, DCTN3, ROCK1, DEFB126, TBC1D17, CYP2A7, CBR4, SLC4A1, SLC5A12, NAGK,
SUPT6H, GSTA3, MARF1, LPA, H1-10, ZNF12, LGALS9C, SIRPA, SLC12A1, TRIM5, ZNF492, ATP6V1H, NFE2, RNF208, ALAS2, HECTD4, NKG7, ATP10D, IRF2, DAPP1, EVC, SPI1, PLEKHF2, PTPN18, ZSCAN5A,
FAT4, NR1H4, SLC30A1, ANO3, CYP2A6, RBFA, KIAA0319L, CCNJ, SIRT4, SLC3A1, MAIP1, STX5, LNPEP, EDDM3B, TPST2, CIDEB, EHD3, FXYD2, G6PC1, NANOS3, ZXDC, ZNF544, NDP, SMPD3, ERCC3,
CLN8, CRHBP, QRSL1, CLTA, RPGRIP1L, CALHM2, THOC5, ORAI3, SLC4A2, RASSF2, NDUFAF7, ATG9A, CCDC9, CRIP2, BMS1, SP140, CBX8, TLN1, AHSP, PCDHB6, PLXNB2, CFAP73, ALG11, FGG, KIF3B,
CLDN1, ELSPBP1, LDB2, NDST3, CSF3R, RASL10A, CYBC1, KCNJ13, SKIL, FCN2, DYSF, APMAP, TCN2, FGB, BICC1, WDR11, PLAGL1, ZBTB5, MMADHC, ADAM7, LDLRAD4, SEC24D, GCGR, XPNPEP3, TTI2,
FECH, ZNF551, CYP46A1, HIVEP1, ZNF362, ZNF426, FCAR, CEP192, AVPI1, BLNK, ZNF548, AKAP9, CPSF1, CYBRD1, MN1, MICU1, IRAK4, VPS4B, ARMCX5-GPRASP2, SNTB1, C1QTNF3, PNPLA3, FEM1C, CHST1, ABCA12,
SCN10A, CFP, BCO1, IRAG2, CRISP1, PLA1A, SS18, RORB, DNMT3L, FAABTP, EDDM3A, FLRT3, CYP2B6, ARFGEF1, ST6GALNAC5, LILRA6, CPEB3, SLC22A2, RYR2, EXPH5, EPM2AIP1, ALDH8A1, TMT1A, CALCOCO1, USP18,
QPCTL, NUP42, CDC42EP3, ZNF580, ZBTB18, GREM1, KIF16B, XK, SREBF1, BCHE, PIGN, RNF170, MICAL3, HPGD, TFCP2L1, SYT13, BBS9, DMXL2, FRK, CCDC144A, PYHIN1, LILRB4, SREK1IP1, CASKIN2, ZNF304,
GNPTAB, PTK2, COL10A1, FDXR, ETFDH, TAOK1, CCDC198, SCTR, IL17RA, ENOX1, KCNS3, MMP26, BCL11A, RBM10, SERPINA4, ZNF701, SH3TC1, MSTN, SLC16A4, SDF2, SYNPO2, ZNF208, ANTXR1, NRDE2, HAPSTR1,
KRABD4, WT1, PIP5K1C, PGR, FCN3, NXPH3, BCL7A, DKK2, LIN9, KLHDC2, MBTD1, GPX7, MPHOSPH8, KIDINS220, TLR7, LRRC8E, TMEM39A, SLC8B1, KCNJ1, ZSCAN9, CEACAM5, OGA

Decreased expression (168):
FABP5, ENOPH1, CCDC86, KRT14, HACD3, PSIP1, IFRD2, THAP11, REXO2, ALDH7A1, TOMM34, CDC42, RPS5, APH1A, SFMBT1, UTP18, DPM2, PEX10, RRP9, AKAP12, MRTO4, CDC42SE1, THRAP3, NDUFAF3, RPL29,
TOMM6, MAGI1, CEP85, SRMS, CARM1, NUTF2, ERO1A, TIPIN, SLC35F2, C1QBP, SGK1, PPP2R3C, GALE, CBX6, DAZAP1, SCRN1, BARX2, CTSZ, ASF1B, SCML2, CLDN15, CDC20, WTAP, NBPF3, ALG8,
MGAT4B, CSTF2, CRY1, EGR1, GNL3, EEF2KMT, LDHC, INTS12, CBR1, PRSS2, TMEM115, ACOT9, WRAP73, MLF1, ZDHHC18, MST1R, SCAMP2, ZWILCH, CAPZA1, SRPRB, MUTYH, YRDC, TIPARP, FAM216A, PKIA,
HERC5, ABCE1, PNO1, MYBPC1, APEH, MRPL34, ABHD14A, CCT2, CNOT7, ARMC6, MAPK6, TUBG1, CRLF3, SDAD1, HRAS, URB2, PSMB1, SEC31A, TMEM126B, HNRNPD, DLGAP3, MAP2K1, CARD8, SMYD5, CBR3,
LYRM1, NOP56, TRAPPC4, SIX1, IRAK1, ALG3, NAP1L4, SPINK5, CCDC51, GTF2H5, RAB11A, GCNT3, SYNE3, JMJD7, EI24, DNTTIP2, PLA2G2A, RLIG1, CAP1, UAP1, SH3BGRL3, FAF1, GLO1, CENPX, ARB2A,
CXCL8, BATF3, NKX2-2, CTNNB1, WDR74, MTA2, MRPL3, SLC41A3, PHOSPHO2-KLHL23, SPRY2, PSMA1, CYB561D2, SNRPA1, RPL11, ZPR1, SLC37A1, WDR43, MPHOSPH10, CCKBR, SUMO4, KIF1B, TBCA, TM9SF2, WDR3, ADSL,
PARP3, S100B, ACSS3, AGPAT5, BAG2, SET, ARIH2, STX10, AK8, KHDRBS3, IQGAP2, ABITRAM, GLRX2, TWF1, COQ2, TAF9B, USP39, SRSF6
